LJP005 MCF10A 24H-dovitinib-3.33
Homo sapiens, Enrichr library LINCS L1000 Chem Pert

Set type: genes differentially expressed after treatment with a drug or compound
Resource: https://clue.io/

Up-regulated or higher (93):
- ABCC3 (ATP binding cassette subfamily C member 3)
- ACTA2 (actin alpha 2, smooth muscle)
- ADGRG1 (adhesion G protein-coupled receptor G1)
- ADH1B (alcohol dehydrogenase 1B (class I), beta polypeptide)
- AKR1B10 (aldo-keto reductase family 1 member B10)
- AKR1C1 (aldo-keto reductase family 1 member C1)
- AKR1C2 (aldo-keto reductase family 1 member C2)
- ARMCX2 (armadillo repeat containing X-linked 2)
- ASAH1 (N-acylsphingosine amidohydrolase 1)
- ASNS (asparagine synthetase (glutamine-hydrolyzing))
- ASS1 (argininosuccinate synthase 1)
- ATF3 (activating transcription factor 3)
- ATF4 (activating transcription factor 4)
- ATM (ATM serine/threonine kinase)
- BCL6 (BCL6 transcription repressor)
- BTG2 (BTG anti-proliferation factor 2)
- CALB1 (calbindin 1)
- CARS1 (cysteinyl-tRNA synthetase 1)
- CBS (cystathionine beta-synthase)
- CDKN1A (cyclin dependent kinase inhibitor 1A)
- CHAC1 (ChaC glutathione specific gamma-glutamylcyclotransferase 1)
- CLIC4 (CLIC family member 4)
- CSTA (cystatin A)
- EEF1A2 (eukaryotic translation elongation factor 1 alpha 2)
- EIF4B (eukaryotic translation initiation factor 4B)
- EIF4EBP1 (eukaryotic translation initiation factor 4E binding protein 1)
- FABP4 (fatty acid binding protein 4)
- FBLN1 (fibulin 1)
- FKBP11 (FKBP prolyl isomerase 11)
- FYN (FYN proto-oncogene, Src family tyrosine kinase)
- GARS1 (glycyl-tRNA synthetase 1)
- GATA6 (GATA binding protein 6)
- GDF15 (growth differentiation factor 15)
- GLI2 (GLI family zinc finger 2)
- GLRX (glutaredoxin)
- H2AC6 (H2A clustered histone 6)
- H2BC5 (H2B clustered histone 5)
- HOOK2 (hook microtubule tethering protein 2)
- IDO1 (indoleamine 2,3-dioxygenase 1)
- IFI44L (interferon induced protein 44 like)
- IGL (immunoglobulin lambda locus)
- ITGBL1 (integrin subunit beta like 1)
- JCHAIN (joining chain of multimeric IgA and IgM)
- MARS1 (methionyl-tRNA synthetase 1)
- MTHFD2 (methylenetetrahydrofolate dehydrogenase (NADP+ dependent) 2, methenyltetrahydrofolate cyclohydrolase)
- MXRA5 (matrix remodeling associated 5)
- MYL9 (myosin light chain 9)
- NEAT1 (nuclear paraspeckle assembly transcript 1)
- NELL2 (neural EGFL like 2)
- NGRN (neugrin, neurite outgrowth associated)
- NMNAT2 (nicotinamide nucleotide adenylyltransferase 2)
- NOP53 (NOP53 ribosome biogenesis factor)
- NPR3 (natriuretic peptide receptor 3)
- NUPR1 (nuclear protein 1, transcriptional regulator)
- OAS1 (2'-5'-oligoadenylate synthetase 1)
- OGT (O-linked N-acetylglucosamine (GlcNAc) transferase)
- PAPSS2 (3'-phosphoadenosine 5'-phosphosulfate synthase 2)
- PCK2 (phosphoenolpyruvate carboxykinase 2, mitochondrial)
- PDGFRA (platelet derived growth factor receptor alpha)
- PHGDH (phosphoglycerate dehydrogenase)
- PLXNB2 (plexin B2)
- POSTN (periostin)
- PSAT1 (phosphoserine aminotransferase 1)
- PTGIS (prostaglandin I2 synthase)
- PYCR1 (pyrroline-5-carboxylate reductase 1)
- RASGRP1 (RAS guanyl releasing protein 1)
- RBKS (ribokinase)
- RBP4 (retinol binding protein 4)
- RPS27L (ribosomal protein S27 like)
- RPS6KA2 (ribosomal protein S6 kinase A2)
- SARS1 (seryl-tRNA synthetase 1)
- SCYL3 (SCY1 like pseudokinase 3)
- SHMT2 (serine hydroxymethyltransferase 2)
- SLC1A4 (solute carrier family 1 member 4)
- SLC25A6 (solute carrier family 25 member 6)
- SLC7A11 (solute carrier family 7 member 11)
- SNHG32 (small nucleolar RNA host gene 32)
- SSPN (sarcospan)
- STC2 (stanniocalcin 2)
- STS (steroid sulfatase)
- SULF1 (sulfatase 1)
- SULT1A1 (sulfotransferase family 1A member 1)
- SULT1C2 (sulfotransferase family 1C member 2)
- TFF3 (trefoil factor 3)
- THBS2 (thrombospondin 2)
- TP53I3 (tumor protein p53 inducible protein 3)
- TRIM22 (tripartite motif containing 22)
- TSC22D3 (TSC22 domain family member 3)
- VCAN (versican)
- WARS1 (tryptophanyl-tRNA synthetase 1)
- XBP1 (X-box binding protein 1)
- XIST (X inactive specific transcript)
- YARS1 (tyrosyl-tRNA synthetase 1)

Down-regulated or lower (34):
AMD1 APOA2 CHPT1 CLGN COL6A2 CYP2E1 EIF4E GATM GPR37 HBD HMGCS1 HNRNPD IL13RA2 LAPTM4B LMNB1 LTF MAP7 PDLIM4 POLE2 PRG2 PRPF4 RAD9A RHOV RUBCNL TGM4
TMX4 TNC TTR TUBA1A TUBB4B UBAP2L UGCG VIM WWTR1
